Almonertinib (hydrochloride)_SW 1088
Homo sapiens, Harmonizome dataset Tahoe Therapeutics Tahoe 100M Perturbation Atlas

Almonertinib (hydrochloride) perturbation in SW 1088 cell line (Tahoe Therapeutics)

Set type: drug perturbation
Association: gene-drug perturbation associations by differential expression of gene following drug perturbation
Measurement: gene expression by RNA-seq

Increased expression (100):
MT2A, IGFBP3, POTEF, CXCL8, TGFBI, IL6, SPARC, B2M, TPT1, PHLDA1, HMGA2, MT1X, NDRG1, TENT5A, FTH1, KMT2E, CDK6, RPL37A, SERPINE1, MSN, EFNA5, RNF24, VEGFA, RPS12, HLA-A,
NUCKS1, PKM, HYCC1, RPS6, FOSL1, FAM13A, LDHA, HLA-B, ZNF395, RPS25, GBE1, SRRM2, RPS8, AGAP1, RPS21, PLOD1, LRRFIP1, CLEC1B, RPL28, VIM, YBX1, EIF4G3, MAP4K4, H3-3B, RPL36,
FTL, ITCH, RPL23, EGR1, RPLP2, RPS3, VEGFC, RUNX1, RPS27, RACK1, ANO6, S100A9, BNIP3L, SNX13, BIRC3, SEPTIN9, TIMP1, S100A6, ABL2, PTN, HIVEP2, HSP90AA1, SPOCK1, REST, TAGLN2,
LGALS1, RALA, PAG1, NF1, STC1, RICTOR, ATP5F1E, SRSF11, DDIT4, CCDC14, CAPZB, TMEM165, CYB5R3, COL6A1, ZFP36L1, AKAP9, ENO1, RPS19, ZFHX3, HYOU1, ZNF148, PCM1, RPL19, ARHGEF12, SEC24A

Decreased expression (100):
HSPA5, FN1, COL6A3, SERPINE2, AHNAK, HSP90B1, GAPDH, VCL, TPM4, HOOK2, CDH13, MYH9, YWHAZ, CANX, HDLBP, COL3A1, PLOD2, IGFBP5, GRB10, LOX, PGK1, PRSS23, CALU, ERO1A, PDIA4,
KYNU, AKAP12, KAZN, OXR1, SPTBN1, PJA2, PRKCA, COL7A1, COL4A2, RAB1A, PDIA6, NAV1, ANKIB1, PDE10A, MACF1, SPAG9, FHIT, AUTS2, CST3, PTPRK, COL1A2, MORF4L2, ARHGEF10, HLA-C, GARS1,
CYP1B1, COPB2, UTRN, DDX17, MAP4, CD55, SEL1L, OGA, TTC3, ACTG1, ZFAND3, ARF1, IQGAP1, CAP1, DMTF1, ANXA2, P4HA2, GLS2, ACVR1, NAP1L1, CTBP2, BMPR2, WDR45B, FXR1, CEMIP,
PALLD, CXXC5, LMAN1, SYT1, TM4SF1, NABP1, SIL1, CLTC, RALGAPA1, LOXL2, PYGL, WARS1, JARID2, YARS1, TMEM45A, LPP, ZBTB35, SPTLC1, SEC24D, COL1A1, ZMYND8, BAZ2B, LAMB1, PTK2, SPATS2L
